Organism: Homo sapiens
Source: Enrichr library LINCS L1000 Chem Pert
Set type: genes differentially expressed after treatment with a drug or compound
Resource: https://clue.io/

Up-regulated or higher (77):
FGFR3, C1S, FHL1, NUPR1, FOXF1, PLAAT4, C1R, NNMT, BLVRB, SELENOW, ASNS, PSRC1, SHMT2, PLEKHA5, HBB, NFIB, PHGDH, GARS1, MEIS2, PSPH, IGHM, HLA-DQB1, CPS1, IGL, PSAT1,
BASP1, SLC3A2, NFIL3, RGS2, HERPUD1, RGS1, WARS1, HLA-DQA1, CDH1, MARCHF8, WIPI1, SIK1, ARG2, GATA3, RASGRP1, XBP1, IGKV1-5, CHAC1, JCHAIN, PTGIS, ZFPM2, CPE, GBP2, TSC22D3, ID3,
TBL1X, C7, MFAP4, PBX1, PER1, GAS1, DDIT4, QPRT, CBS, PDCD4, IDO1, CHN2, FBLN1, IGKC, OPN3, IGFBP5, CDKN1B, PRKCH, PCK2, ACSL1, TSPAN12, CDH11, TRIB3, CTH, MID1,
CEP57, MAP3K5

Down-regulated or lower (111):
ADO, ADRB2, APOA2, ASPH, BCL10, BCL2A1, BMP2, CBFB, CCL20, CCN2, CCND1, CCNE2, CDCA4, CEMIP2, CES1, CHGB, CHIC2, COL4A5, COL9A3, CRIP1, CXCL1, CXCL3, CXCL8, DKK1, DLK1,
DLX2, DUSP5, DUSP6, DUSP7, EGR3, EHD1, ELK3, EMP1, ENC1, EREG, ETS1, F13A1, F2RL1, FOSL1, G0S2, GNAS, HAS2, HBEGF, HMGA2, HMOX1, ICAM1, IER3, IGFBP7, IL1A, IL1B,
IL6, INHBA, INSIG1, LAMC2, LIF, LPAR1, LPXN, MAFF, MAGEA3, MAP2K3, MARCKS, MARCKSL1, MBP, MMP9, MSX1, MYC, NAV3, NCAM1, NRG1, PDGFA, PHLDA1, PHLDA2, PI3, PLAU, PLAUR,
PNP, PPBP, PPIF, PSD3, PTGS2, PTX3, RBP4, RELB, RGS4, RNASE2, RRM2, SDC4, SELENOP, SERPINA1, SERPINB1, SERPINB2, SINHCAF, SLC20A1, SMAD7, SMAGP, SMTN, SMURF2, SPHK1, SPRY2, SPRY4,
STC1, THBD, TJP2, TLR4, TM4SF1, TNC, TNFAIP3, UAP1, UGDH, YRDC, ZFP36L1

Gene set: LJP006 HME1 3H-dasatinib-10
